Gene list: PF-8380
Species: Homo sapiens
Database: Enrichr library Proteomics Drug Atlas 2023
Set type: proteins whose abundance changes after treatment with a compound
Resource: https://www.nature.com/articles/s41587-022-01539-0

Up-regulated or higher (146):
ADCY10, ADM, ADPRH, AGAP2, ALDH3B1, ANKS6, APBB1, ARHGAP42, ARL6IP1, ARL6IP6, ARNT, ARSB, ATG4A, ATPSCKMT, ATXN3, BAHCC1, BBS10, BORA, CCDC34, CCDC77, CCDC90B, CDC26, CEP57, CKS2, CMC4,
COA4, CR2, CSNK1G2, DAP, DCBLD1, DCLRE1A, DNAJC14, DNLZ, DNMT3B, DPP8, DPY30, E2F7, ENOX1, EPB41L5, EVA1C, FAN1, FAU, FBXL14, FCHO1, FGFR1OP2, FRK, FRRS1, FSIP2, GATA2, GINS2,
GPATCH4, GRHL1, HIPK3, ICOSLG, IER5, IFIT3, IRX4, ITGB8, JOSD1, KCTD17, KDM4D, KLHL36, KMT2B, LENG9, LMOD1, LRRC58, MADD, MAGEA2, MAGEB1, MAP2K5, MCRIP2, MDM4, MED10, METTL6, MFHAS1,
MIEN1, MIGA2, MRNIP, MYT1, NCOA4, NCOR1, NKAP, NPHP4, OASL, OSBPL7, PCDHGA10, PIAS3, PITX2, PKHD1, PLEKHH2, PPP1R15B, PRKRIP1, PROSER1, PSRC1, PTMA, RAD52, RARA, RASSF7, RBX1, REX1BD,
RGPD2, RLIM, RNASEH2C, RNF26, ROS1, RPS4Y1, SCARA3, SEMA6B, SGK3, SGSM3, SH2D5, SIKE1, SLC25A36, SPNS1, TBC1D22B, TIMM8A, TMCO4, TRIM11, TSPAN9, TTPA, TUFT1, TYSND1, USP19, USP33, USP46,
VDR, VMA12, VMA22, VPS37B, VPS37C, VPS54, WDR25, WNT10B, ZBTB41, ZBTB8A, ZHX3, ZNF185, ZNF276, ZNF431, ZNF525, ZNF57, ZNF670, ZNF724, ZNF780A, ZNF92, ZSCAN21

Down-regulated or lower (148):
- SNX25 (sorting nexin 25)
- DGKD (diacylglycerol kinase delta)
- SPIRE1 (spire type actin nucleation factor 1)
- DUSP4 (dual specificity phosphatase 4)
- PLAU (plasminogen activator, urokinase)
- PXMP4 (peroxisomal membrane protein 4)
- CRLF1 (cytokine receptor like factor 1)
- ATG4D (autophagy related 4D cysteine peptidase)
- ITPKB (inositol-trisphosphate 3-kinase B)
- TNS4 (tensin 4)
- ARL14EPL (ARF like GTPase 14 effector protein like)
- TACSTD2 (tumor associated calcium signal transducer 2)
- PTPRD (protein tyrosine phosphatase receptor type D)
- TP73 (tumor protein p73)
- M1AP (meiosis 1 associated protein)
- ENO1 (enolase 1)
- PGBD2 (piggyBac transposable element derived 2)
- IFT70B (intraflagellar transport 70B)
- LYST (lysosomal trafficking regulator)
- TBC1D31 (TBC1 domain family member 31)
- SDC4 (syndecan 4)
- HOMEZ (homeobox and leucine zipper encoding)
- RHBDF1 (rhomboid 5 homolog 1)
- CAMK1D (calcium/calmodulin dependent protein kinase ID)
- RAB19 (RAB19, member RAS oncogene family)
- NRP1 (neuropilin 1)
- CACNB3 (calcium voltage-gated channel auxiliary subunit beta 3)
- EGR1 (early growth response 1)
- MAPK7 (mitogen-activated protein kinase 7)
- AKR1C3 (aldo-keto reductase family 1 member C3)
- HMOX2 (heme oxygenase 2)
- SPTBN5 (spectrin beta, non-erythrocytic 5)
- DHRS1 (dehydrogenase/reductase 1)
- ADAM22 (ADAM metallopeptidase domain 22)
- JAK3 (Janus kinase 3)
- CYP24A1 (cytochrome P450 family 24 subfamily A member 1)
- F2RL1 (F2R like trypsin receptor 1)
- HECA (HECA ribonucleoprotein granule regulator)
- SERPINE1 (serpin family E member 1)
- DIPK1B (divergent protein kinase domain 1B)
- MZT2B (mitotic spindle organizing protein 2B)
- ANO10 (anoctamin 10)
- PON3 (paraoxonase 3)
- TMCC1 (transmembrane and coiled-coil domain family 1)
- LSM11 (LSM11, U7 small nuclear RNA associated)
- NR4A2 (nuclear receptor subfamily 4 group A member 2)
- RASSF1 (Ras association domain family member 1)
- CRIP2 (cysteine rich protein 2)
- PDGFA (platelet derived growth factor subunit A)
- B4GALT2 (beta-1,4-galactosyltransferase 2)
- FURIN (furin, paired basic amino acid cleaving enzyme)
- APOB (apolipoprotein B)
- KCTD18 (potassium channel tetramerization domain containing 18)
- CCSER2 (coiled-coil serine rich protein 2)
- MLX (MAX dimerization protein MLX)
- CLK4 (CDC like kinase 4)
- ZDHHC9 (zDHHC palmitoyltransferase 9)
- HMGCR (3-hydroxy-3-methylglutaryl-CoA reductase)
- KLHL23 (kelch like family member 23)
- KIF27 (kinesin family member 27)
- METTL22 (methyltransferase 22, Kin17 lysine)
- SMIM26 (small integral membrane protein 26)
- PLXNB1 (plexin B1)
- LRFN3 (leucine rich repeat and fibronectin type III domain containing 3)
- SLC38A12 (solute carrier family 38 member 12)
- PIP (prolactin induced protein)
- RTL6 (retrotransposon Gag like 6)
- FAM110C (family with sequence similarity 110 member C)
- DPY19L2 (dpy-19 like 2)
- NF1 (neurofibromin 1)
- SLC26A2 (solute carrier family 26 member 2)
- CMTM4 (CKLF like MARVEL transmembrane domain containing 4)
- KLHL9 (kelch like family member 9)
- YIPF1 (Yip1 domain family member 1)
- TFAP4 (transcription factor AP-4)
- ZNF557 (zinc finger protein 557)
- TSPAN5 (tetraspanin 5)
- TMX1 (thioredoxin related transmembrane protein 1)
- UGCG (UDP-glucose ceramide glucosyltransferase)
- IQCJ-SCHIP1 (IQCJ-SCHIP1 readthrough)
- SAMD8 (sterile alpha motif domain containing 8)
- VIM (vimentin)
- AGPAT4 (1-acylglycerol-3-phosphate O-acyltransferase 4)
- OLFM2 (olfactomedin 2)
- ZNF317 (zinc finger protein 317)
- SDHAF4 (succinate dehydrogenase complex assembly factor 4)
- WDR24 (WD repeat domain 24)
- SHANK2 (SH3 and multiple ankyrin repeat domains 2)
- JUN (Jun proto-oncogene, AP-1 transcription factor subunit)
- ZFP62 (ZFP62 zinc finger protein)
- CRIP1 (cysteine rich protein 1)
- CTHRC1 (collagen triple helix repeat containing 1)
- AREG (amphiregulin)
- HSPG2 (heparan sulfate proteoglycan 2)
- MAFF (MAF bZIP transcription factor F)
- SLC22A23 (solute carrier family 22 member 23)
- MFGE8 (milk fat globule EGF and factor V/VIII domain containing)
- SLC9A7 (solute carrier family 9 member A7)
- PAQR4 (progestin and adipoQ receptor family member 4)
- NEU3 (neuraminidase 3)
- SESN1 (sestrin 1)
- SEMA3B (semaphorin 3B)
- ZNF646 (zinc finger protein 646)
- ABHD17C (abhydrolase domain containing 17C, depalmitoylase)
- VCF1 (VCP nuclear cofactor family member 1)
- PBLD (phenazine biosynthesis like protein domain containing)
- TFPI (tissue factor pathway inhibitor)
- NAAA (N-acylethanolamine acid amidase)
- HIPK1 (homeodomain interacting protein kinase 1)
- ZBED4 (zinc finger BED-type containing 4)
- OTUD5 (OTU deubiquitinase 5)
- KIAA0513 (KIAA0513)
- NOTCH3 (notch receptor 3)
- TTLL5 (tubulin tyrosine ligase like 5)
- CERCAM (cerebral endothelial cell adhesion molecule)
- SNX19 (sorting nexin 19)
- PRF1 (perforin 1)
- DEDD (death effector domain containing)
- HACE1 (HECT domain and ankyrin repeat containing E3 ubiquitin protein ligase 1)
- PRAF2 (PRA1 domain family member 2)
- GPANK1 (G-patch domain and ankyrin repeats 1)
- PPT1 (palmitoyl-protein thioesterase 1)
- JRK (Jrk helix-turn-helix protein)
- SLC25A40 (solute carrier family 25 member 40)
- ANTXR2 (ANTXR cell adhesion molecule 2)
- N4BP3 (NEDD4 binding protein 3)
- ULK1 (unc-51 like autophagy activating kinase 1)
- RGS19 (regulator of G protein signaling 19)
- SLC39A3 (solute carrier family 39 member 3)
- FGGY (FGGY carbohydrate kinase domain containing)
- GPRASP2 (G protein-coupled receptor associated sorting protein 2)
- TAB3 (TGF-beta activated kinase 1 (MAP3K7) binding protein 3)
- USP43 (ubiquitin specific peptidase 43)
- PLEKHA3 (pleckstrin homology domain containing A3)
- TINAGL1 (tubulointerstitial nephritis antigen like 1)
- DEPDC1 (DEP domain containing 1)
- SPRY4 (sprouty RTK signaling antagonist 4)
- UPRT (uracil phosphoribosyltransferase homolog)
- CAVIN2 (caveolae associated protein 2)
- ARHGEF28 (Rho guanine nucleotide exchange factor 28)
- SELENOF (selenoprotein F)
- DUSP5 (dual specificity phosphatase 5)
- ELOVL6 (ELOVL fatty acid elongase 6)
- KIF26A (kinesin family member 26A)
- ATF3 (activating transcription factor 3)
- RBKS (ribokinase)
- TTL (tubulin tyrosine ligase)
- RNF19A (ring finger protein 19A, RBR E3 ubiquitin protein ligase)
